Organism: Mus musculus
Source: Enrichr library Gene Perturbations from GEO
Set type: genes differentially expressed after knockdown, knockout, mutation or overexpression of the named gene
Resource: http://www.ncbi.nlm.nih.gov/geo/

Up-regulated or higher (308):
1700060J05Rik, 1810010H24Rik, 2610005L07Rik, 3300002P09Rik, 4930434J08Rik, 4930481A15Rik, 4933438B17Rik, 6820431F20Rik, 9130019P16Rik, 9130024F11Rik, A630072M18Rik, Abcc4, Acaa2, Acsm5, Adra2b, Agmat, Agmo, Ahsg, AI853106, Akr1c6, Alas2, Alb, Aldh1a1, Aldh1a7, Aldoa,
Ambp, Amz1, Ankrd34b, Aox3, Apoa1, Apoa2, Apoa5, Apob, Apoc1, Apoc3, Apoe, Apof, Arg1, Atp4a, Azgp1, B3galnt1, BB144871, BC089597, Bhlhe40, Bhmt, C030013E06Rik, C8g, C9, Ca3, Ca5a,
Cabcoco1, Cadm4, Camk1g, Cbr2, Cbs, Ccl5, Ccs, Cd1d1, Cd209a, Cd81, Cdh2, Cdk5rap1, Cdkn1c, Ceacam2, Ces1c, Ces3b, Chrdl1, Ciart, Cidea, Cirbp, Clic3, Clybl, Colec11, Coq10b, Coro2a,
Cox6a2, Cox7a1, Cox8b, Cps1, Cry2, Csta2, Cwh43, Cxcl10, Cxcl14, Cxcr4, Cym, Cyp1a2, Cyp24a1, Cyp26b1, Cyp27b1, Cyp2a5, Cyp2c23, Cyp2c29, Cyp2c50, Cyp2c70, Cyp2d10, Cyp2d12, Cyp2d22, Cyp2d9, Cyp2f2,
Cyp3a11, Cyp3a25, Cyp4f14, D5Ertd615e, D630023F18Rik, Dbp, Ddit3, Defb19, Defb29, Defb35, Dhtkd1, Dmkn, Dnajb1, Dnajc6, Dnase1, Dock9, Dusp6, Dusp9, E330017L17Rik, Egr1, Emilin2, Hlf, Epop, Epor, Esrp1,
F2, Fabp1, Fabp7, Fgb, Flvcr2, Fmnl1, Fmr1nb, Foxred2, Gc, Gdpd3, Glod5, Gm1123, Gm128, Gm17250, GM19831, Gm2897, Gm3373, Gnmt, Gpat3, Gpi1, Grhl1, Gsdmc2, Gsdmc4, Gypc, H2-Ab1,
H2-DMb1, H2-Q10, H2-T11-ps, H2ac25, H3c14, Hamp, Hao2, Haus7, Hba-a2, Hbb-b1, Herpud1, Hmgcs2, Hpx, Hspa1a, Hspa1b, Hspa2, Ift54, Igh-VJ558, Igk-V1, Igkv6-23, Igkv8-30, Iglc2, Iglc3, Irs3, Itih3,
Itih4, Jchain, Kcnab2, Kcp, Klf1, Klf10, Klf11, Krt10, Krtap1-5, LOC100048884, LOC433053, Lrmda, Ltc4s, Mab21l3, Manf, Map2k6, MARC2, Mat1a, Mbl2, Mex3d, Mknk2, Mn1, Mug1, Mug3-ps, Mup10,
Nab2, Nap1l5, Ndrg2, Nefl, Neurog2, Noct, Nox4, Npb, Npr2, Nqo1, Nr1d1, Nt5c2, Nxph4, Olfm4, Orm1, Osbpl5, Osgin1, Osr2, Pdk2, Pdk4, Pdxp, Per1, Per2, Pfkp, Pik3c2g,
Pla2g10, Pla2g5, Plekhb1, Plg, Plk3, Pmaip1, Rbp4, Pon1, Popdc3, Prkag3, Prnp, Ptgr1, Qprt, Rarb, Rasl2-9, Rbks, Rbm11, Rcan1, Rdh7, Rev1, Rgn, Rhox6, Rnd2, Rnf227, Rundc3a,
Rundc3b, Sardh, Sc5d, Scd1, Scg5, Sectm1b, Sergef, Serpina1c, Serpina3k, Serpinc1, Slc10a6, Slc22a21, Slc22a29, Slc22a4, Slc25a25, Slc25a47, Slc27a5, Slc2a5, Slc2a9, Slc66a3, Slc6a20a, Slc7a12, Smcp, Smim10l2a, Spns3,
Srd5a1, Sult2a8, Tc2n, Tdo2, Thap4, Thrsp, Timd4, Tmem252, Tmem8b, Tmtc4, Tnfrsf21, Trpc3, Tsc22d3, Tstd1, Ttc39c, Ttyh3, Txnip, Ucp1, Ugt2b1, Ugt2b34, Ugt2b36, Unc13b, Uox, Upp2, Urah,
Uroc1, Usp2, Vtn, Wfdc21, Wfikkn2, Xlr4c, Zbtb16, Zmynd12

Down-regulated or lower (292):
1200016E24RIK, 130004C03, 1500002K03Rik, 2310035P21Rik, 2310076G05Rik, 2510017J16Rik, 2900064B18Rik, 3110040M04Rik, 3300002I08Rik, 4632427E13Rik, 4833414E09Rik, 5430404G13Rik, 5730416O20RIK, 6720422M22Rik, 6720475J19Rik, 8430436C05RIK, 9030425P06Rik, 9130008F23Rik, A430081F14RIK, A430110A21Rik, A930004J17Rik, AA407107, Ackr3, Acnat2, Acot1,
Acsl1, Adamts15, Adss1, AI314604, AI428301, AI448005, AI605517, Akr1b7, Anln, Anpep, Anxa13, Anxa9, Arg2, Arhgap11a, Arl15, Asb11, Asb9, Asns, AU015263, AU042950, Avpr1a, AW107722, B230114P17Rik, B230214O09Rik, B930012P20Rik,
Bhlhb9, Birc5, Bmal1, Bsnd, Btc, C130068B02Rik, C1qc, C430045I18Rik, C4b, Ca4, Calb1, Casp7, Casr, Cbfb, Ccdc71l, Ccl21a, Ccna2, Ccnb1, Ccnb2, Ccne2, Cd14, Cd24a, Cd55, Cd68, Cd72,
Cdc20, Cdca8, Cdk1, Ces2b, Cfd, Chn2, Cish, Ckap2, Ckb, Cldn16, Col1a1, Col1a2, Col3a1, Col4a1, Col4a2, Col5a2, Ct55, Cyp4a14, Cyp4a31, D030041H20RIK, D2Ertd93e, D5Ertd798e, D5Wsu152e, D730002M21Rik, D9Ertd306e,
Ddias, Defb1, Dnah12, Doc2a, Dpt, Dtx4, Dusp15, Ecm1, Ect2, Elmod1, Elovl2, Emp1, Enpp6, Esrra, Exoc3l4, F5, Fa2h, Fabp5, Fam25a, Fbln7, Fgf18, Frem2, Fst, Ftcd, Gadd45a,
Gas2l3, Gbp3, Gcgr, Gclc, Glrx, Gm10336, Gm15848, Gm17249, Gm19313, Gm19710, GM20245, GM3601, Gpr84, Gpsm2, Guca2a, H2ac23, Hacd1, Helz2, Hepacam2, Hmgcr, Homez, Hoxd10, Hsd11b1, Hsd17b14, Hsp90b1,
Hspa4l, Dap, Ifi204, Ifi27l2a, Ifi44, Ifitm1, Ifitm3, Igf2bp1, Igfals, Igtp, Insc, Irgm2, Isg20, Itga6, Itgb6, Jarid2, Kcnj1, Kcnq1, Klk1b5, Klk1b9, Krt7, Lcn2, LOC100040601, LOC100503146, LOC100505088,
LOC548102, LOC553096, Lonrf3, Lpl, Lrp12, Lynx1, Lypd2, Mab21l4, Malat1, Mcm4, Mcm5, Mdfic, Mdk, Mki67, Mmgt2, Mogat2, Mpv17l, Mtr, Mup7, Nat8f2, Nat8f5, Ncapg2, Neat1, Nfil3, Ninl,
Nipal2, Nisch, Nol4l, Npas2, Nrbp2, Nrep, Nrg1, Oasl2, Olfml1, Oxgr1, Papss1, Pbk, Pclaf, Pdilt, Pgam2, Pisd-ps3, Pla1a, Pla2g7, Plcxd2, Plin5, Plod2, Postn, Ppp1r14d, Prc1, Prkd1,
Prxl2a, Ptgds, Ptger3, R3hcc1, Rhobtb1, Rhov, Cck, Rnf24, Rrm2, S100a8, S100a9, Scin, Sdf2l1, Serpinb1a, Serpinb8, Serpinh1, Sertad4, Sfrp2, Sfxn3, Sh3bp2, Shcbp1, Shisa4, Slc13a4, Slc22a26, Slc34a2,
Slc38a1, Slc40a1, Slc4a1, Slc4a9, Slc5a3, Slc6a15, Snx29, Snx31, Socs2, Sostdc1, Spag5, Srsf5, Sult1a1, Synpr, Sytl2, Tagln, Tars3, Tet2, Tex52, Tinagl1, Tmem169, Tmem207, Tmem37, Tmem45a, Top2a,
Trim35, Trim59, Tspan1, Tuba1a, Tubb2a, Tubb2a-ps2, Tubb2b, Ube2c, Ugt2b37, Vegfd, Wsb1, Wscd2, Rad51, Ybx2, Ypel2, Zfp382, Zfp809

Set: ESRRA KO mouse GSE16623 sample 2159
Study: GSE16623
